Organism: Rattus norvegicus
Source: Enrichr library DrugMatrix
Set type: genes differentially expressed in rat or human cells and tissues after a compound
Resource: https://ntp.niehs.nih.gov/drugmatrix/

Up-regulated or higher (319):
Glyatl2, Acaa2, Ldha, Rpl32, Kifc1, Bola3, Fkbp5, Dpp7, Klf9, Hopx, Gnmt, B3GNT1, Clk4, Ccdc126, Unc50, Gal, Acsl4, Timm13, C18h18orf32, Lmcd1, Eif4a1, Pgcka1, Arf5, Acadm, Dlat,
Slc37a4, Tceal9, Tmlhe, Papss1, G0s2, Selenow, Khk, Bri3, Nr1h4, Lrrc42, Resf1, Tbce, Tmem116, Cstb, Pef1, Rbis, Dram2, Fuom, Ca3, Fcgrt, Pcca, Tmem223, Igfbp2, C1h11orf58, Dnajc24,
Aldh3a2, Dao, Prodh2, Anxa1, Atp5pb, Sod2, Cd36, Pfdn1, Cox14, Tmed7, Psma6, Plcg1, Slc6a18, Ccdc12, Mdh2, Acly, Retsat, Mrpl15, Uso1, Polr1h, Mrps5, Tagln2, Tyrobp, Wdr11, Crem,
Dcxr, Ubl3, Slc17a5, Tarbp2, Nherf1, Abcb6, Rin2, Stt3b, Scnm1, Herpud1, Gc, Msrb1, Slc2a5, Ptcd3, Hadhb, Mat2b, Fasn, Iah1, Lrpap1, Cyb5a, Bzw1, Rrp7a, Laptm4b, Ppa1, Ugdh,
Actl6a, Ctsf, Arl6ip5, Nme1, Cpa3, Irak2, Bles03, Rps20, Pnp, Pan3, Ctsl, Prdx1, Rpl12, Tmem14c, Mrpl16, Thnsl2, Tmem50a, Akr1b1, Ndufb11, Tmem51, Hypk, Cox8b, Rpl10, Ammecr1l, Klc4,
Shmt2, Furin, Atp5mc2, Arhgap21, Ahcy, Eif5, Rnf10, Gpx3, Ddc, Cpeb4, Rbp1, Nedd8, Hspa8, Eif2s1, S100a16, Rps6, Tmem147, Sae1, Rps17, Inmt, Urod, Dab2ip, Hspbap1, Vps25, Yrdc,
Srsf5, Cope, Yipf1, RGD1564906, Lamtor1, Slc22a18, Dus1l, Sertad1, Mtarc2, Tmem256, Mrps23, Akr1a1, Cdk1, Prps1, Glmp, Minpp1, Selenof, Hprt1, S100a4, Scoc, Cog2, Cryzl1, Rpl39, Ipo7, Slc25a45,
Bola1, Psma5, Rexo4, Grpel1, Agxt2, Maf1, Usp5, Zfp354a, Uck1, Pdcd6ip, Fabp4, Rps15, Rhoc, Gbe1, Tmem252, Htra1, Slc22a12, Tst, Hacl1, Dio1, Ndufa5, Tsc22d3, Tcp1, Cul3, G3bp2,
Cpt1a, Sephs2, Tnfrsf12a, Higd2a, Taf11, Tns1, Gnpnat1, Haao, Plpbp, Jade1, Fgf9, Hspe1, Rab11a, Dusp11, Pmpca, Mrpl9, Acadl, Cmpk1, Kgd4, Rexo2, Pbld1, Ces1c, Gnb1, Myh11, Mcee,
Bacc1, Pnpt1, Plat, Itm2c, Rbpms, Mmp9, Bckdhb, Gdi2, Sctr, Enpep, Hadh, Ntmt1, Pah, Naxe, Prkra, Prdx2, Cops4, Cltrn, Psmb3, Vps29, Jagn1, Flna, Fn3k, Slc44a4, Macrod1,
Ppie, Pi4ka, Ankmy2, Uqcc2, Tbca, Gclc, Usp3, C1qc, Tgoln2, Psmb10, Macroh2a1, Smim7, Polr2f, Rps10, Erlin1, Ap2m1, Pnpla2, Babam2, C5h1orf210, Ythdf3, Rnf5, Atp6v1h, Txnip, St3gal6, Mrps24,
Cd99l2, Cggbp1, Rab11fip5, Mif, Per1, Tmem39b, Mrps33, Ppp2ca, Calml4, Timm23, Gadd45a, Gsta2, Ndufb8, Nat8f3, Ephx2, Sar1b, Col4a5, Snx5, Ube2b, Trappc2l, Rps19, Mpc1, Nipsnap1, Qprt, Use1,
Dnajc15, Tuba1b, Cept1, Psmc2, Sec23b, Psmb7, Slc22a1, Acsm2, Ucp1, Acadvl, Dnpep, Wdr12, Ccl2, Cmbl, Hpn, Acad8, Phpt1, Dlc1, Psme1

Down-regulated or lower (281):
Aadat, Abcb10, Abhd14b, Abhd17c, Acox1, Acss2, Acta2, Acy1, Adora3, Aifm1, Ak3, Ak4, Akap17a, Akr7a3, Aldh6a1, Amfr, Ankrd13c, Anxa5, Apcs, Arf4, Arl8b, Atp1b1, Atp5f1a, Atp5f1c, Atp5f1d,
Atp5mc1, Atp5mc3, Atp5mf, Bach1, Bckdk, Bex3, C1qbp, Calb1, Camk2n1, Canx, Casr, Cbs, Cbx6, Ccdc47, Ccni, Cd2bp2, Cd48, Cd74, Cdc42, Cdkn1c, Cfl1, Chchd3, Chpt1, Chst10, Churc1,
Cisd1, Clcnka, Clpx, Clta, Cmtr1, Col4a1, Commd8, Comt, Copb2, Copg1, Cotl1, Cryab, Cryz, Csrp1, Ctbp1, Ctsh, Cxcl16, Cxxc5, Cycs, Cyp2e1, Dctn5, Defb1, Degs1, Dgkg, Dusp3,
Dynll1, Echs1, Eci3, Eef1b2, Eef1g, Eef2, Egf, Eif4g2, Elovl1, Epcam, Esd, Etfb, Ethe1, Ewsr1, Fahd1, Fam120a, Fam20c, Fam91a1, Fbln5, Fbp1, Fh, Fmo3, Fth1, Fxyd2, Gabarap,
Galnt11, Gatm, Gclm, Ggh, Gk, Glb1, Glul, Grhpr, Gspt1, H2az2, Hao2, Hddc3, Hibadh, Hk1, Hmga2, Hmgb1, Hmgn1, Hnrnpk, Hsbp1, Hsd11b2, Hspa5, Ibsp, Igfbp5, Ip6k1, Irf2bpl,
Isyna1, Kank1, Kdelr1, Kmo, Lamb1, Lamp1, Lamtor4, Ldhb, LOC103690178, LOC120102456, LOC302085, Lrp2, Lyz2, Mcrip2, Mdh1, Mgat3, Mgp, Mgst1, Micos10, Mpnd, Mpst, Mrfap1, Mrpl18, Mrpl27, Mrps16,
Mrps35, Mxd4, Ncbp1, Ndrg1, Ndufa3, Ndufb10, Ndufb5, Ndufb7, Ndufs6, Ndufv2, Nek9, Nf1, Ninj1, Nit1, Nlgn2, Nme2, Nrep, Nudt4, Ogt, Osgin1, Pabir1, Pacc1, Palm2akap2, Pcbp1, Pck1,
Pcolce, Pdgfa, Pdia3, Pecr, Pgam1, Pgk1, Pgrmc1, Plau, Plpp3, Popdc2, Ppfibp1, Ppp1r1a, Ppp2cb, Prph, Psenen, Psma4, Psmb4, Psmc1, Psme4, Psph, Ptgds, Pth2r, PTHR1, Ptpn11, Ptpn18,
Pts, Pxmp2, Pyroxd2, Raly, Ranbp1, Rarres2, Rbbp7, Ren, Rfk, RGD1561181, Rida, Rnasek, Rnf130, Rpl10a, Rpl21, Rpl23, Rpl29, Rpl35a, Rpl6, Rps11, Rps3a, Rpsa, Samm50, Sdf4, Sdhb,
Sdhd, Septin4, Serping1, Sert1, Sft2d2, Slc12a7, Slc25a3, Slc25a30, Slc4a4, Slc6a8, Slc7a12, Smad5, Smpd1, Snn, Snw1, Son, Sparc, Spon1, Spp1, Stard7, Stmn1, Suclg1, Swi5, Sypl1, Tacr1,
Tagln, Taldo1, Tardbp, Tff3, Tmbim6, Tmem183a, Tomm20, Tomm22, Tpcn1, Tpt1, Trim28, Tsc22d1, Tsen34, Tspan3, Txn1, UGT1A6, Umod, Upb1, Uqcrc2, Uqcrh, Vdac2, Vdac3, Vegfa, Wdr1, Wdr83os,
Wfdc2, Wsb2, Ybx1, Zc3h15-ps3, Zfp36l1, Zfp638

Gene set: Lincomycin-1200 mg/kg in CMC-Rat-Kidney-1d
